Organism: Homo sapiens
Source: Enrichr library LINCS L1000 Chem Pert Consensus Sigs
Set type: genes differentially expressed after treatment with a drug or compound
Resource: https://maayanlab.cloud/sigcom-lincs/#/Download

Up-regulated or higher (242):
PDE10A, CXCL8, PON2, RHOC, HOXD1, AP1S2, FOSB, ZBTB18, PTGDS, NT5E, ZNF277, CFAP45, KIF14, DCBLD2, NPAS2, TDO2, DUSP6, S100A6, PFDN4, ITM2C, RXRA, GULP1, CASP8, ACP6, FAM216A,
RBM34, HPGD, OAT, ALDH8A1, PRKCA, NRP1, CD96, TBXA2R, AURKA, OXTR, AMMECR1, NAV2, AHNAK, ARHGAP29, FABP1, NAP1L1, OLIG2, P4HTM, NR3C1, RGS10, CYP4B1, UPK1B, CCR2, CD2AP, NNMT,
AP1S1, GMFG, EIF2AK2, MUC16, MCUB, PPARG, MAMLD1, CFH, LTBP3, CAMK2N1, VDAC1, KHDRBS3, HLA-DQA1, FXYD5, OAS2, HMGCS2, PFKL, SUCO, DLD, NUCKS1, RAB14, IFI44L, NID2, ARL6IP5, HBZ,
PLP1, AKAP12, GSTO1, CLDN16, XK, HLA-DQB1, SPATS2L, SPINK2, COX7B, ACAT1, SOX10, PFDN6, CCNF, MX2, BHLHE41, APOBEC3B, STEAP1, VCAM1, LACTB2, AREG, RAP2A, LEPROT, NSA2, TAP2, ID4,
MEIS2, UPK1A, PTN, IFIT1, TMBIM4, KRT7, CP, ANXA6, CDC42, CASP4, RRS1, MDFIC, HGF, PTGER2, IFIT3, DLST, ZC2HC1A, E2F2, GYPC, SLC20A1, PPOX, POLG2, CSGALNACT1, CLDND1, DEFB1,
LIF, CYBA, KCNN4, SLC27A2, ANKRD28, TFPI, ADORA2B, SERPINF1, RSAD2, IFI6, MSLN, HAL, HERC5, ADAM19, MT1E, PLIN2, WDTC1, TMOD1, SUPT3H, GGH, MAP4K4, TAGLN2, EPHB2, EEF1A2, SATB2,
NFE2L3, SFRP4, DDX60, SAMHD1, ELF3, PIEZO2, NPTX2, EPHB6, AHR, ANXA1, DEPP1, TRIP6, C3, CELF1, PARP4, CTSS, NR2F2, SERPINE2, CHN1, KLK7, WT1, RPS17, RGS1, MECOM, PTGER4,
HERC6, DHRS2, TMEM158, ESR1, ATP5IF1, TRAF4, INPP4B, IL6R, EIF3D, GYPA, MIA, TPBG, SPINK1, STK10, LXN, CDKN2C, VTCN1, CCDC47, UBE3B, GUCY1A1, TFAM, PIP4K2A, MX1, TFPI2, CHL1,
SLC14A1, ATP2B4, PCSK1N, ISG15, SLC26A2, ZC3HAV1, EREG, PRELID3B, IFI44, ADAMTS1, DCUN1D4, MAL, NPM3, ZBTB38, AHSP, WWTR1, HLA-DPB1, CPOX, LZTS3, EIF3E, SPON1, OAS1, KLF6, HSPA12A, RPP40,
UQCRH, FASTKD5, GATM, CLDN4, UFC1, ATP6V1B1, CMAS, CNIH1, BCHE, KLK6, RFC2, SAA4, SP110, OAS3, KRT81, NOSIP, ADGRG6

Down-regulated or lower (244):
OSBPL10, NRIP1, ANXA4, ADAT1, HMOX1, AKR1C1, SKP2, GLUL, NPY, RGCC, GALNT7, NXN, FBLN2, MTUS1, SLC7A11, IL17RB, STAT6, MMP9, MAGEA3, HDDC2, PDHX, VPREB3, ALDH3A2, SLC1A1, FGFBP1,
UCHL1, FHL1, CES1, TYMS, CLCA2, TOX, IDO1, RASGRP1, SIAH2, TFF3, CD14, PSD3, TGIF1, SH3BP4, KRT19, ELANE, FGG, IFI30, COL1A2, EGF, S100P, SRD5A1, GPX2, LCK, AKR1B10,
OLFM4, CACNA2D2, ALDH1A1, GSTT1, S100A14, SNX11, CAMP, NADK, CHMP6, KIF20A, SLC16A1, TGFB1, DDAH1, RAPGEF5, ARAP2, S100A8, PIP, PLBD1, FMOD, IMPA2, CRISP3, NUPR1, MSRB2, TNNC1, TIMP3,
NFATC3, KCND3, AOPEP, CD40, GOLM1, SMAD7, AGR2, SERPINA1, IKZF1, METTL22, RNF141, ANXA3, MCM5, FKBP1B, TCF7L1, POU2AF1, SPINT1, SLA, GABARAPL1, CDC20, ACSL1, HSPB7, PTGIS, PNKP, SLC7A6,
SFTPA2, AMACR, ELOVL4, CA12, MUC5B, TBC1D9, CST1, ADH5, DEFA4, DSC3, NFE2L1, CPA3, CTSV, PLPP3, PLCL1, TIAM1, RAMP1, BAZ2B, FNBP1, COX7A1, S100A9, NHERF1, CD72, HMGB2, ANKRD11,
SCGB1D2, HSD17B6, ZBED1, KRT16, DSG3, UNC13B, OSR2, GSTP1, CEACAM6, MFAP5, NLRP2, FBXW7, RPL39L, TSPAN8, DLK1, AUTS2, PLXND1, PCNA, SEL1L3, HMGCS1, IGFBP2, G6PD, AKR1C2, PAX5, RND3,
DIPK1A, SUPV3L1, ZNF586, NEFM, INTS12, ADM, NQO2, LTF, SPARCL1, MAOA, LIMCH1, SYCP2, PROCR, RRAS2, IRS1, SCUBE2, SLC2A10, RGS5, LDB2, SPINT2, FXYD3, PTPRZ1, MAGED1, FADS2, EIF5,
MCM2, APBB2, DDIT3, MSMO1, SCGB2A2, MAN2A1, IGFBP6, TMSB15A, CEACAM5, PGD, LYZ, NUSAP1, TBC1D1, CARMIL1, TSPYL5, S100A12, MYBPC1, BEX3, ZSCAN18, CHRNA3, KCNE4, ODC1, MAGEA6, KCNJ2, MCM6,
FBXL5, MGP, TACSTD2, GPNMB, NUDT11, STOM, ATP2A3, NINL, MMP12, TPD52L1, PRTN3, FLT1, FGFR3, ACKR3, CHGB, P3H2, CA2, VWF, DLG1, DIXDC1, ALDH3A1, FCER1G, HSPA2, TESK1, LAMP3,
CCL4, SETBP1, FUT9, TFF1, PFN2, CES2, ZNF532, DNM1L, ADRB2, SOCS1, DSP, SYNC, CBX1, PROM1, PCSK5, PKP1, TRIB3, LY6D, DNAJB6

Set: Dipropylene-Glycol
